Belumosudil_NCI-H2347
Homo sapiens, Harmonizome dataset Tahoe Therapeutics Tahoe 100M Perturbation Atlas

Belumosudil perturbation in NCI-H2347 cell line (Tahoe Therapeutics)

Set type: drug perturbation
Association: gene-drug perturbation associations by differential expression of gene following drug perturbation
Measurement: gene expression by RNA-seq

Increased expression (100):
FN1 HSP90AA1 HSP90B1 HSP90AB1 NPM1 MYH9 HNRNPA2B1 DCBLD2 ASPH PABPC1 HSPA5 NAMPT AHNAK HNRNPA1 HNRNPU CANX CALM2 CALR TOP2A APLP2 EEF1A1 EEF2 BHLHE40 DSPP ELF3
DNAJC5 NAP1L1 NUCKS1 TPM3 HIF1A MSN HMGB2 SET MKI67 MAL2 HSPA8 TRIO PTP4A2 EIF4G1 TXNRD1 RAD21 CTNNB1 KRT7 PLEC PRKDC HNRNPH1 ENO1 SPTBN1 HSPD1 RPL19
RPLP0 TNIP1 CENPF PEG10 ARRDC3 TM4SF1 CCT5 RPL7 YWHAZ MATR3 ALCAM PLAU EEF1G RPL23 TFPI2 NFKBIA RPL3 PPP1R15A PDIA3 FHIT DST LAMC2 HIVEP2 PSMD2 ANXA2
HDGF KRT18 CBX3 RPL14 DEK CD46 AREG SQSTM1 TOP1 LDHB EREG SMG7 RPL4 CD47 TBL1XR1 EIF4G2 CAPN2 SMAD3 SMC4 RPL12 DHX9 ACSL3 YBX1 ANP32B SERBP1

Decreased expression (100):
FTL GAPDH ACTG1 IGFBP3 TMSB10 SAMD4A TSC22D2 LIMCH1 FBXO32 RCOR1 UBE2H RAB7A DTNA SMURF1 ZSWIM6 KDM5B UBC MYO1E SEC31A ARID4B BLZF1 GRB10 GBE1 ABL2 IFI6
HLA-B ERBIN NPEPPS EXT1 RALGPS2 WSB1 COPA P4HA1 ITCH AP3B1 POTEF PDLIM5 ELL2 ARIH1 MYO6 LOC112694756 FBXO11 MCU ENO2 RABGEF1 STRN3 MBOAT2 MAP3K13 GOLGA4 TANC2
TMEM263 MICAL3 WASF2 JMJD1C TIMP2 ACBD3 CSTB IFITM1 ARF4 IFITM3 IGF2BP2 BASP1 FBXO34 FNIP1 RPL35A NDRG1 CLDN4 KDM2A HLA-A ATOSA RAB1A RAB11FIP1 ISG15 LPP TXNIP
FAM3C CERT1 USP53 EFNA5 KMT2C AFF1 TMEM165 JUP SOX4 TTC3 IFI27 NF1 RBPJ COPB1 GNAS FHIP1A CBFA2T2 TMF1 SEC24A HSPB1 VGLL3 NUMB UBE2E1 RBM39 KLHL24
